# CPC004 HCC515 24H-praziquantel-10.0

Organism: Homo sapiens
Source: Enrichr library LINCS L1000 Chem Pert
Set type: genes differentially expressed after treatment with a drug or compound
Resource: https://clue.io/

Up-regulated or higher (132):
- TDRD3 (tudor domain containing 3)
- PMP22 (peripheral myelin protein 22)
- RBPMS (RNA binding protein, mRNA processing factor)
- PIN1P1 (peptidylprolyl cis/trans isomerase, NIMA-interacting 1 pseudogene 1)
- SEC63 (SEC63 protein translocation regulator)
- KRT5 (keratin 5)
- PNP (purine nucleoside phosphorylase)
- ING1 (inhibitor of growth family member 1)
- LOXL2 (lysyl oxidase like 2)
- ATP6V0A1 (ATPase H+ transporting V0 subunit a1)
- PLCE1 (phospholipase C epsilon 1)
- NPBWR2 (neuropeptides B and W receptor 2)
- YME1L1 (YME1 like 1 ATPase)
- NCR1 (natural cytotoxicity triggering receptor 1)
- SPICE1 (spindle and centriole associated protein 1)
- CDC14A (cell division cycle 14A)
- MAPK1IP1L (mitogen-activated protein kinase 1 interacting protein 1 like)
- CD163 (CD163 molecule)
- CXCR4 (C-X-C motif chemokine receptor 4)
- HUNK (hormonally up-regulated Neu-associated kinase)
- DDX4 (DEAD-box helicase 4)
- TGFBR2 (transforming growth factor beta receptor 2)
- POLR2I (RNA polymerase II subunit I)
- TRPM3 (transient receptor potential cation channel subfamily M member 3)
- NOP56 (NOP56 ribonucleoprotein)
- NRXN2 (neurexin 2)
- ABHD6 (abhydrolase domain containing 6, acylglycerol lipase)
- CEP76 (centrosomal protein 76)
- TJAP1 (tight junction associated protein 1)
- PPP2R5D (protein phosphatase 2 regulatory subunit B'delta)
- SOS2 (SOS Ras/Rho guanine nucleotide exchange factor 2)
- CAPRIN1 (cell cycle associated protein 1)
- CRBN (cereblon)
- ARHGAP22 (Rho GTPase activating protein 22)
- MARS1 (methionyl-tRNA synthetase 1)
- NOS3 (nitric oxide synthase 3)
- ORC1 (origin recognition complex subunit 1)
- INO80B (INO80 complex subunit B)
- GMFB (glia maturation factor beta)
- PRPF18 (pre-mRNA processing factor 18)
- IL12A (interleukin 12A)
- NSUN5 (NOP2/Sun RNA methyltransferase 5)
- KIF22 (kinesin family member 22)
- STUM (stum, mechanosensory transduction mediator homolog)
- C2CD5 (C2 calcium dependent domain containing 5)
- EI24 (EI24 autophagy associated transmembrane protein)
- P2RY13 (purinergic receptor P2Y13)
- LIMCH1 (LIM and calponin homology domains 1)
- PCBD1 (pterin-4 alpha-carbinolamine dehydratase 1)
- CPSF4 (cleavage and polyadenylation specific factor 4)
- TBC1D1 (TBC1 domain family member 1)
- LONP2 (lon peptidase 2, peroxisomal)
- C1QA (complement C1q A chain)
- KLHL9 (kelch like family member 9)
- ITGB1BP1 (integrin subunit beta 1 binding protein 1)
- IMPG1 (interphotoreceptor matrix proteoglycan 1)
- INTS9 (integrator complex subunit 9)
- EPS8 (EGFR pathway substrate 8, signaling adaptor)
- ITGA4 (integrin subunit alpha 4)
- SFRP1 (secreted frizzled related protein 1)
- CCND2 (cyclin D2)
- DNMT1 (DNA methyltransferase 1)
- RAB2A (RAB2A, member RAS oncogene family)
- ADGRG1 (adhesion G protein-coupled receptor G1)
- PRNP (prion protein (Kanno blood group))
- CA3 (carbonic anhydrase 3)
- BCL7C (BAF chromatin remodeling complex subunit BCL7C)
- ACTL7A (actin like 7A)
- LY75 (lymphocyte antigen 75)
- OSBPL7 (oxysterol binding protein like 7)
- PGAM1 (phosphoglycerate mutase 1)
- PRR14 (proline rich 14)
- TXNRD1 (thioredoxin reductase 1)
- GNAI1 (G protein subunit alpha i1)
- PER2 (period circadian regulator 2)
- NCAM1 (neural cell adhesion molecule 1)
- WASHC3 (WASH complex subunit 3)
- MOG (myelin oligodendrocyte glycoprotein)
- CCKAR (cholecystokinin A receptor)
- TNFAIP8 (TNF alpha induced protein 8)
- AASS (aminoadipate-semialdehyde synthase)
- NFIB (nuclear factor I B)
- TAPBPL (TAP binding protein like)
- GABPB1 (GA binding protein transcription factor subunit beta 1)
- DYNC1LI2 (dynein cytoplasmic 1 light intermediate chain 2)
- ITGB3 (integrin subunit beta 3)
- TANC2 (tetratricopeptide repeat, ankyrin repeat and coiled-coil containing 2)
- DTNA (dystrobrevin alpha)
- SRCAP (Snf2 related CREBBP activator protein)
- ITGA2B (integrin subunit alpha 2b)
- TCTN1 (tectonic family member 1)
- TGFB3 (transforming growth factor beta 3)
- NRIP3 (nuclear receptor interacting protein 3)
- RB1 (RB transcriptional corepressor 1)
- DBI (diazepam binding inhibitor, acyl-CoA binding protein)
- MAN2B1 (mannosidase alpha class 2B member 1)
- GGCX (gamma-glutamyl carboxylase)
- APLNR (apelin receptor)
- FCHO1 (FCH and mu domain containing endocytic adaptor 1)
- SNX11 (sorting nexin 11)
- NSDHL (NAD(P) dependent 3-beta-hydroxysteroid dehydrogenase NSDHL)
- ST3GAL6 (ST3 beta-galactoside alpha-2,3-sialyltransferase 6)
- RBM48 (RNA binding motif protein 48)
- INF2 (inverted formin 2)
- CCDC30 (coiled-coil domain containing 30)
- PTPRC (protein tyrosine phosphatase receptor type C)
- OR10J1 (olfactory receptor family 10 subfamily J member 1)
- ITGA2 (integrin subunit alpha 2)
- TLE6 (TLE family member 6, subcortical maternal complex member)
- CPD (carboxypeptidase D)
- C1QB (complement C1q B chain)
- TCF12 (transcription factor 12)
- ITPKC (inositol-trisphosphate 3-kinase C)
- KDM3A (lysine demethylase 3A)
- XPNPEP1 (X-prolyl aminopeptidase 1)
- FAM234B (family with sequence similarity 234 member B)
- IPO7 (importin 7)
- ARHGAP19 (Rho GTPase activating protein 19)
- TALDO1 (transaldolase 1)
- NEU2 (neuraminidase 2)
- PPP1R14B (protein phosphatase 1 regulatory inhibitor subunit 14B)
- ABCB6 (ATP binding cassette subfamily B member 6 (LAN blood group))
- HNRNPH2 (heterogeneous nuclear ribonucleoprotein H2)
- ALOX5AP (arachidonate 5-lipoxygenase activating protein)
- LTBR (lymphotoxin beta receptor)
- PAX4 (paired box 4)
- USP15 (ubiquitin specific peptidase 15)
- PHKA1 (phosphorylase kinase regulatory subunit alpha 1)
- WFDC8 (WAP four-disulfide core domain 8)
- AOX1 (aldehyde oxidase 1)
- OGT (O-linked N-acetylglucosamine (GlcNAc) transferase)
- HAVCR1 (hepatitis A virus cellular receptor 1)

Down-regulated or lower (61):
ACSF2, ACTB, ADCY2, AP1M2, APOC4, ARID1A, ARL2BP, ASGR2, ATG3, ATP6V1C1, ATP6V1E1, BABAM2, BCL7A, BRD4, CACNB1, CASP10, CBLB, CDH4, CIB2, CLN3, COL5A3, CPNE6, CRB1, CREBBP, CSPG4,
CSTF1, DEPDC5, DKK3, DPYD, EML3, ESRP2, ETS2, FAM163A, FBLN1, FGFR3, GAPDH, GOLGB1, GPATCH8, GZMK, HCN2, HHEX, HPCAL4, HSD17B12, LINC00588, MAMLD1, NPEPL1, POU5F1P4, PPP1R17, PRKAR1A, PSMC6,
PTGS1, PVRIG, RASGRF1, STK10, TOR1A, ZNF783, ZNF91, ZNHIT2, ZNHIT6, ZSCAN12, ZYX
